Organism: Homo sapiens
Source: Harmonizome dataset Tahoe Therapeutics Tahoe 100M Perturbation Atlas
Set type: drug perturbation
Association: gene-drug perturbation associations by differential expression of gene following drug perturbation
Measurement: gene expression by RNA-seq

Increased expression (100):
MYH9, COL6A3, AKAP12, CD44, DCBLD2, GLIS3, IQCJ-SCHIP1, HLA-B, VEGFA, VIM, HMGA2, AGAP1, HDAC9, TRIO, IGFN1, DST, VCL, BICC1, ASPH, EXT1, FRMD4A, SMAD3, ITGA2, MAGI2, SFTPA2,
MACF1, MSN, ZBTB38, IMMP2L, ENO1, HSP90B1, IFIT3, TNIP1, AHNAK, ATXN1, NAV1, TMSB10, GBE1, KCNMA1, GPC6, CDH13, VCAN, MLPH, RPS12, CALR, ZMYND8, SEPTIN9, RNF213, ITGA3, ZSWIM6,
SYNJ2, STC1, KYNU, SPTBN1, RPS3, RPL37A, SQSTM1, HIVEP2, APLP2, COL5A1, LDHA, PPP1R15A, TPT1, FAM20C, MT2A, PHLDA1, GRIN2A, NONO, SVIL, SMYD3, APP, ABCA1, PITPNC1, TNS3, EPAS1,
IFI6, TANC2, RAD51B, PALM2AKAP2, CEP250, EFNA5, SIPA1L1, NAV2, GOLGB1, INTS6, NUMA1, EGFR, STAT1, RPS27A, PHF3, FBXL7, TFPI, TMEM132D, RPL35, FNDC3B, VMP1, PSD3, PPARD, SLC38A2, IER3

Decreased expression (100):
- UGCG (UDP-glucose ceramide glucosyltransferase)
- SPARC (secreted protein acidic and cysteine rich)
- FTH1 (ferritin heavy chain 1)
- CADM1 (cell adhesion molecule 1)
- ERO1A (endoplasmic reticulum oxidoreductase 1 alpha)
- TSC22D2 (TSC22 domain family member 2)
- FN1 (fibronectin 1)
- ZNF292 (zinc finger protein 292)
- HELZ (helicase with zinc finger)
- RBPJ (recombination signal binding protein for immunoglobulin kappa J region)
- SPAG9 (sperm associated antigen 9)
- P4HA1 (prolyl 4-hydroxylase subunit alpha 1)
- GOLGA4 (golgin A4)
- PCBP2 (poly(rC) binding protein 2)
- QKI (QKI, KH domain containing RNA binding)
- NT5C2 (5'-nucleotidase, cytosolic II)
- WTAP (WT1 associated protein)
- ATP13A3 (ATPase 13A3)
- EPS8 (EGFR pathway substrate 8, signaling adaptor)
- UBA6 (ubiquitin like modifier activating enzyme 6)
- FHIP1A (FHF complex subunit HOOK interacting protein 1A)
- MXI1 (MAX interactor 1, dimerization protein)
- NPEPPS (aminopeptidase puromycin sensitive)
- YBX1 (Y-box binding protein 1)
- TMEM123 (transmembrane protein 123)
- WSB1 (WD repeat and SOCS box containing 1)
- PABPC1 (poly(A) binding protein cytoplasmic 1)
- CCNL1 (cyclin L1)
- ELL2 (elongation factor for RNA polymerase II 2)
- RLF (RLF zinc finger)
- LCORL (ligand dependent nuclear receptor corepressor like)
- WDR45B (WD repeat domain 45B)
- MAP3K2 (mitogen-activated protein kinase kinase kinase 2)
- SCD (stearoyl-CoA desaturase)
- KMT2E (lysine methyltransferase 2E (inactive))
- WAC (WW domain containing adaptor with coiled-coil)
- ZFP36L1 (ZFP36 like 1 zinc finger CCCH-type)
- NAMPT (nicotinamide phosphoribosyltransferase)
- TFG (trafficking from ER to golgi regulator)
- PNRC1 (proline rich nuclear receptor coactivator 1)
- PHIP (PHIP subunit of CUL4-Ring ligase complex)
- TAPBP (TAP binding protein)
- POTEF (POTE ankyrin domain family member F)
- RPLP0 (ribosomal protein lateral stalk subunit P0)
- HMGA1 (high mobility group AT-hook 1)
- RYBP (RING1 and YY1 binding protein)
- ADM (adrenomedullin)
- SRP54 (signal recognition particle 54)
- GNAS (GNAS complex locus)
- PIK3C2A (phosphatidylinositol-4-phosphate 3-kinase catalytic subunit type 2 alpha)
- RNF145 (ring finger protein 145)
- RBM39 (RNA binding motif protein 39)
- WDFY1 (WD repeat and FYVE domain containing 1)
- SOD2 (superoxide dismutase 2)
- ZNF207 (zinc finger protein 207)
- USP37 (ubiquitin specific peptidase 37)
- ANLN (anillin, actin binding protein)
- PTBP3 (polypyrimidine tract binding protein 3)
- SEC24A (SEC24 homolog A, COPII component)
- UVRAG (UV radiation resistance associated)
- MAP4K5 (mitogen-activated protein kinase kinase kinase kinase 5)
- PTPRJ (protein tyrosine phosphatase receptor type J)
- GARS1 (glycyl-tRNA synthetase 1)
- ICAM1 (intercellular adhesion molecule 1)
- PDPK1 (3-phosphoinositide dependent protein kinase 1)
- RAB1A (RAB1A, member RAS oncogene family)
- MATR3 (matrin 3)
- RAB7A (RAB7A, member RAS oncogene family)
- RB1CC1 (RB1 inducible coiled-coil 1)
- HSPD1 (heat shock protein family D (Hsp60) member 1)
- TRA2A (transformer 2 alpha homolog)
- NUP58 (nucleoporin 58)
- CNNM2 (cyclin and CBS domain divalent metal cation transport mediator 2)
- MARCHF6 (membrane associated ring-CH-type finger 6)
- TBC1D12 (TBC1 domain family member 12)
- SEPTIN7 (septin 7)
- NUP153 (nucleoporin 153)
- ADAM17 (ADAM metallopeptidase domain 17)
- UBE2B (ubiquitin conjugating enzyme E2 B)
- TKT (transketolase)
- AP3S1 (adaptor related protein complex 3 subunit sigma 1)
- RPL35A (ribosomal protein L35a)
- USP3 (ubiquitin specific peptidase 3)
- DEK (DEK proto-oncogene)
- SNX3 (sorting nexin 3)
- TOP2A (DNA topoisomerase II alpha)
- BTG1 (BTG anti-proliferation factor 1)
- HBS1L (HBS1 like translational GTPase)
- RPL39 (ribosomal protein L39)
- OGA (O-GlcNAcase)
- ARL5B (ARF like GTPase 5B)
- PER1 (period circadian regulator 1)
- AFF4 (ALF transcription elongation factor 4)
- TENT5A (terminal nucleotidyltransferase 5A)
- HILPDA (hypoxia inducible lipid droplet associated)
- CITED2 (Cbp/p300 interacting transactivator with ED-rich tail 2)
- GPRC5A (G protein-coupled receptor class C group 5 member A)
- CLINT1 (clathrin interactor 1)
- GPBP1 (GC-rich promoter binding protein 1)
- ARID4B (AT-rich interaction domain 4B)

Set: Minodronic acid_SNU-423
Minodronic acid perturbation in SNU-423 cell line (Tahoe Therapeutics)
